Organism: Homo sapiens
Source: Enrichr library LINCS L1000 Chem Pert
Set type: genes differentially expressed after treatment with a drug or compound
Resource: https://clue.io/

Up-regulated or higher (65):
CA3 AKAP1 APLP1 CLU ATP6V1E1 ADH5 MYCBP NUDT9 FTSJ1 DMAC2 PTK2B SLC35A1 DKK3 DTL HERC6 RNF34 ENSA ADCK2 CDHR1 PLS1 AAGAB ERLIN1 RETREG2 BABAM2 CASKIN2
ACAA2 MIA2 ACO2 HSD17B11 FERRY3 ARHGAP12 DAG1 APLNR WASHC3 MVB12B DENR KAZN NGRN NR0B2 KDM4C AP3S2 VCAM1 ACTL7A WDR26 GABRP NCKAP1 POGLUT2 IFNA2 DECR2 BRAP
SMC1A ITSN1 EMILIN1 CCDC144A EOLA1 CAPRIN1 MTF2 PHGDH CUL9 ATP6V0A1 EXOSC4 AURKB NR0B1 PIP4K2C DKFZP434A062

Down-regulated or lower (96):
ADRB3, AGER, ARFGEF1, ATG9A, ATP5PO, BCL6, BCLAF1, BEND5, BEX4, C8orf44, CALM1, CAMK2A, CCHCR1, CCL5, CDK10, CDK6, CEP164, CFLAR, CIB2, CMPK1, CNOT8, COASY, COG7, COPS7B, COPS8,
CPNE3, CREB3L1, CTNNA1, DDX31, DOC2B, DOCK9, DTX2, DUSP3, DUSP4, DZIP1, EFCAB11, EHMT1, EPAS1, ERP44, EXTL1, EXTL3, GART, GJB3, GNG12, GOLGA2, GRM2, GZMA, HBS1L, HDC, HGFAC,
HINT1, HMGCR, HSPA13, IFI44L, IFNW1, IGFBP1, IL21R, INF2, INPP1, IPO13, KBTBD2, KCNJ12, KRT31, LINC00652, LPGAT1, MFSD1, MOG, NOTCH1, NPR2, NQO2, NR3C1, NRAS, OPLAH, PDE4DIP, PEX11A,
PLXND1, PPP1R17, PPP1R7, PRKACA, PRKACB, PTPRF, RAI14, REX1BD, RFPL2, RGS10, RPL18, SLC3A2, SMNDC1, TALDO1, TANC2, TMEM97, URI1, XPNPEP2, ZNF287, ZNF821, ZNF83

Gene list: CPC006 U937 6H-retinoic acid-40.0
